# BTBD6

Organism: Homo sapiens
Source: CM4AI KOLF21J CRISPRi Gene Perturbation Atlas, Harmonizome

Up-regulated genes (220):
ABCC9, ACADL, ACKR3, ADGRA1, ADGRE2, ADH7, ADTRP, AKAIN1, ALPP, ANKUB1, APLF, ARHGAP36, ARHGAP40, ART1, ART4, ASMT, BLACAT1, BMAL1, BMP7, C16orf78, C5orf46, C6, CACNA1S, CARD18, CATSPERZ,
CCDC17, CD53, CD6, CD80, CDC20, CEACAM8, CELA3B, CENPVL1, CERS4, CFHR3, CGB2, CGB7, CHIT1, CIB3, CIMAP1D, CLEC2A, CLEC3B, CLRN1, CMTM7, CNTF, CPB1, CRYBB2, CSAG3, CST11, CTXN3,
CXCR6, DCDC2B, DIRAS3, DLX1, DNASE1L3, DNASE2B, DRC7, EN2, ENPP6, EPO, ERLN, F13B, FAM163A, FAM180B, FAM90A1, FAM90A12, FBXO39, FOXC1, FOXO3, FPR1, GALNT5, GBP1, GDF6, GFRAL, GMNC,
GOLGA8M, GOLGA8T, GPR4, GPR61, GRIA2, GSDME, H3-5, H3-7, HGH1, HSD3B2, HSD3B7, IGFL3, IL12RB1, IL18, INHBB, INTS13, INTS6, ISL1, ITK, KCNJ4, KCNJ5, KCNT1, KIF12, KLHL33, KLHL5,
KRT17, LEF1, LGALS4, LILRB1, LOC102724877, LRRC36, LRRC61, LRRC72, LRRN4CL, LYL1, MAB21L1, MAB21L2, MAGEB1, MAJIN, MCF2, MMP13, MROH2B, MST1, MTNR1B, MUSTN1, MYL10, MYMK, NHLRC4, NKX6-2, NOC3L,
NPIPA8, NPY1R, NR5A1, NT5C1B, NTN5, NTPCR, NXPE2, ODAPH, OR1I1, OR2J3, OR52E4, OR52E5, OR56A4, OR56B1, OR5B2, ORMDL2, P2RX1, P2RX2, PARP3, PCDH8, PCDHB12, PCDHB6, PCDHGA7, PCDHGB1, PCDHGB5,
PCMTD1, PHF12, PHGR1, PLEKHG7, PLGLB1, PLPP4, PNLIPRP1, POF1B, POLR2D, PON1, PPP1R27, PPP2R5A, PPP2R5E, PRLHR, PROP1, PTP4A1, PUS3, RAB44, RBBP8NL, RCCD1, RHOXF2, RIMBP2, RNF39, ROPN1L, RPIA,
RUFY1, RUNDC1, SAA4, SCNN1G, SEPTIN14, SLC17A3, SLFN12L, SNPH, SNTN, SOHLH1, SOWAHB, SPAG6, SPDYE11, SPINT3, STAP1, SVIP, TAS2R43, TBC1D28, TBC1D3B, TBX22, TEKT5, TEX35, THSD8, TIGIT, TMEM212,
TMEM235, TRAPPC2B, TRIM47, TRIM75, TWNK, UMOD, WDR20, WEE2, WFDC10A, WNT10A, ZC3H11B, ZC3H11D, ZMYND15, ZNF143, ZNF169, ZNF22, ZNF436, ZNF503, ZNF570, ZNF831
